# CPC006 HCC515 24H-bms-536924-11.1

Organism: Homo sapiens
Source: Enrichr library LINCS L1000 Chem Pert
Set type: genes differentially expressed after treatment with a drug or compound
Resource: https://clue.io/

Up-regulated or higher (122):
- AAGAB (alpha and gamma adaptin binding protein)
- ABI2 (abl interactor 2)
- ACKR4 (atypical chemokine receptor 4)
- ACO2 (aconitase 2)
- ACOX1 (acyl-CoA oxidase 1)
- ACTL6B (actin like 6B)
- ADCY9 (adenylate cyclase 9)
- ADSL (adenylosuccinate lyase)
- AHSP (alpha hemoglobin stabilizing protein)
- AKR7A2 (aldo-keto reductase family 7 member A2)
- AMDHD2 (amidohydrolase domain containing 2)
- APOOL (apolipoprotein O like)
- ARAP2 (ArfGAP with RhoGAP domain, ankyrin repeat and PH domain 2)
- ARIH1 (ariadne RBR E3 ubiquitin protein ligase 1)
- ASF1B (anti-silencing function 1B histone chaperone)
- ATF4 (activating transcription factor 4)
- BABAM2 (BRISC and BRCA1 A complex member 2)
- BCL7C (BAF chromatin remodeling complex subunit BCL7C)
- BTBD2 (BTB domain containing 2)
- C6orf120 (chromosome 6 open reading frame 120)
- CA3 (carbonic anhydrase 3)
- CACNA1D (calcium voltage-gated channel subunit alpha1 D)
- CALD1 (caldesmon 1)
- CALM1 (calmodulin 1)
- CASP10 (caspase 10)
- CAV2 (caveolin 2)
- CBLL1 (Cbl proto-oncogene like 1)
- CCDC144A (coiled-coil domain containing 144A)
- CCDC25 (coiled-coil domain containing 25)
- CCKBR (cholecystokinin B receptor)
- CCNA2 (cyclin A2)
- CCND2 (cyclin D2)
- CCT6A (chaperonin containing TCP1 subunit 6A)
- CEBPD (CCAAT enhancer binding protein delta)
- CEP104 (centrosomal protein 104)
- CEP135 (centrosomal protein 135)
- CGA (glycoprotein hormones, alpha polypeptide)
- CHD3 (chromodomain helicase DNA binding protein 3)
- CLASP2 (cytoplasmic linker associated protein 2)
- CLBA1 (clathrin binding box of aftiphilin containing 1)
- CLEC4A (C-type lectin domain family 4 member A)
- CLSTN3 (calsyntenin 3)
- COL4A3 (collagen type IV alpha 3 chain)
- COPS7B (COP9 signalosome subunit 7B)
- COPS8 (COP9 signalosome subunit 8)
- COX7A2 (cytochrome c oxidase subunit 7A2)
- CRB1 (crumbs cell polarity complex component 1)
- CT62 (cancer/testis associated 62)
- CUL5 (cullin 5)
- CYFIP1 (cytoplasmic FMR1 interacting protein 1)
- CYP2A7P1 (cytochrome P450 family 2 subfamily A member 7 pseudogene 1)
- DGCR6L (DiGeorge syndrome critical region gene 6 like)
- DMRT1 (doublesex and mab-3 related transcription factor 1)
- DNAJA2 (DnaJ heat shock protein family (Hsp40) member A2)
- DST (dystonin)
- EBP (EBP cholestenol delta-isomerase)
- EDA (ectodysplasin A)
- EEF1D (eukaryotic translation elongation factor 1 delta)
- EI24 (EI24 autophagy associated transmembrane protein)
- EIF3A (eukaryotic translation initiation factor 3 subunit A)
- ELP4 (elongator acetyltransferase complex subunit 4)
- ENDOD1 (endonuclease domain containing 1)
- ENPP1 (ectonucleotide pyrophosphatase/phosphodiesterase 1)
- EP300 (EP300 lysine acetyltransferase)
- EPOR (erythropoietin receptor)
- ERG28 (ergosterol biosynthesis 28 homolog)
- ESM1 (endothelial cell specific molecule 1)
- EYA2 (EYA transcriptional coactivator and phosphatase 2)
- FAH (fumarylacetoacetate hydrolase)
- FAM184A (family with sequence similarity 184 member A)
- FASTKD2 (FASTK mitochondrial RNA regulator 2)
- FGA (fibrinogen alpha chain)
- FRMPD1 (FERM and PDZ domain containing 1)
- FRS2 (fibroblast growth factor receptor substrate 2)
- FZD9 (frizzled class receptor 9)
- GABBR2 (gamma-aminobutyric acid type B receptor subunit 2)
- GAP43 (growth associated protein 43)
- GAS7 (growth arrest specific 7)
- GLO1 (glyoxalase I)
- GLP1R (glucagon like peptide 1 receptor)
- GNL3L (G protein nucleolar 3 like)
- GOLGA1 (golgin A1)
- GPER1 (G protein-coupled estrogen receptor 1)
- GPR161 (G protein-coupled receptor 161)
- GRM4 (glutamate metabotropic receptor 4)
- H2BC4 (H2B clustered histone 4)
- HECA (HECA ribonucleoprotein granule regulator)
- HRH3 (histamine receptor H3)
- HS2ST1 (heparan sulfate 2-O-sulfotransferase 1)
- HSPH1 (heat shock protein family H (Hsp110) member 1)
- IGHM (immunoglobulin heavy constant mu)
- IGSF3 (immunoglobulin superfamily member 3)
- ITGAE (integrin subunit alpha E)
- KLHL27 (kelch like family member 27)
- LINC03124 (long independently transcribed non-coding RNA 3124)
- LMO4 (LIM domain only 4)
- MELK (maternal embryonic leucine zipper kinase)
- MISP (mitotic spindle positioning)
- MNAT1 (MNAT1 component of CDK activating kinase)
- MRM1 (mitochondrial rRNA methyltransferase 1)
- ODR4 (odr-4 GPCR localization factor homolog)
- OR10J1 (olfactory receptor family 10 subfamily J member 1)
- P4HA2 (prolyl 4-hydroxylase subunit alpha 2)
- PAGR1 (PAXIP1 associated glutamate rich protein 1)
- PIK3R3 (phosphoinositide-3-kinase regulatory subunit 3)
- PLA2G2E (phospholipase A2 group IIE)
- PLPBP (pyridoxal phosphate binding protein)
- PLS1 (plastin 1)
- PNP (purine nucleoside phosphorylase)
- PPP1R14D (protein phosphatase 1 regulatory inhibitor subunit 14D)
- PRDX3 (peroxiredoxin 3)
- PRMT8 (protein arginine methyltransferase 8)
- RAD50 (RAD50 double strand break repair protein)
- SYNE2 (spectrin repeat containing nuclear envelope protein 2)
- TAF1A (TATA-box binding protein associated factor, RNA polymerase I subunit A)
- TBC1D31 (TBC1 domain family member 31)
- TM4SF1 (transmembrane 4 L six family member 1)
- TMEM230 (transmembrane protein 230)
- TRIM13 (tripartite motif containing 13)
- VCAM1 (vascular cell adhesion molecule 1)
- WIPF2 (WAS/WASL interacting protein family member 2)
- WSB1 (WD repeat and SOCS box containing 1)

Down-regulated or lower (144):
DDOST, CNOT4, CBS, RNMT, HDAC6, HSPG2, GPATCH1, SACK1E, CHD9, COBLL1, F11R, PIP4K2B, ALOX12B, AQP1, GTPBP4, GTF3C2, IL27RA, ATP6V1D, KCNJ12, AKR1B1, GIP, KPNA6, ANXA5, HOXC4, HLA-DRA,
HNRNPAB, CORO1A, IKBKE, H2AC6, LINC01565, FXR1, CIAO3, AMH, ATP6V0C, C7, PXN, BMP1, DRAM1, STAT5B, AKT1, ACTB, H2AC4, EIF4EBP1, PEX11A, NR0B1, H4C4, STMN1, ZNF148, KIF14, AMD1,
AURKA, CARMIL1, COMMD8, ARHGAP26, URI1, FTCD, TNIP1, EED, ANO10, PLEKHH3, CHRNA4, LSR, TRAM2, CES3, PHKB, AMACR, EPS8L2, GAS7, BZW1, SMNDC1, AP1M2, FOLH1, RFX5, PPIL2, CA4,
CDKN2D, BCLAF1, CDC40, ALOX12, PTPRC, TCERG1, ARL1, ADGRE3, JPT2, GRIA3, CEP85, GPX7, GGTLC2, SINHCAF, FAM149B1, HOMER2, RPS6KA1, HTATSF1, DUSP3, SLC37A4, CDC42EP4, KHDC4, DDX28, ASNS, MRM2,
SH3BP5, ATP2C1, CIZ1, PSMG1, HLA-DMA, ASIC2, CD36, BHLHE40, TIMM10B, BDH2, GUCY1A2, GABRR2, BCL6, TFAP2A, ANXA11, PAFAH1B1, HS6ST1, CHMP1B, SKIC2, DSCC1, FAM153A, FAIM, CHAT, CTTN, DLEC1,
CTRL, ATP1A1, ATG10, TXNL4B, HFE, FXYD3, ANKRD12, FXYD7, EMC7, GDF2, BBIP1, DTNB, GART, GRM2, PRKACA, TPD52L2, LDAH, CCNF, GABRG2
